Organism: Mus musculus (genes given as human orthologs)
Source: Harmonizome dataset RummaGEO Gene Perturbation Signatures
Set type: gene perturbation
Association: gene-gene perturbation associations by differential expression of genes across RNA-seq samples from NCBI GEO
Measurement: gene expression by RNA-seq

Increased expression (691):
CARD10, DACT1, MDH1, TNMD, CLSTN1, IL23R, CMTM7, HASPIN, BLMH, MCM7, CDCA8, CLMN, BICC1, SPAG5, ADAMTS7, CDC20, SLC43A3, TRPS1, UBE2C, CALHM5, BRD1, RPA2, FNDC1, CDKN1B, LSP1,
NOTCH1, BMP4, ARHGAP24, RPA1, MYO18B, GRK3, MYBL1, ESPL1, DCHS1, LAD1, NUDT1, EGFR, GJD3, NFIB, BIRC5, RFC3, PKP2, USP1, TK1, ADSL, GTSE1, CNKSR3, PREPL, TET1, SAP130,
ACP6, DPH5, MSMO1, RCC1, STC2, PTPRS, EMD, PARP1, KIF15, SLC20A2, ZNF704, NMRAL1, ANTXR1, DHFR, PCDH7, HNRNPA1, LRP2, NCAPH, NUP155, IQGAP3, PSMC3IP, PSIP1, CC2D2A, CHTF18, CUL7,
CRACDL, ZIC2, SMCHD1, CLSPN, BCL2, SNX5, LMTK3, SCARA3, NCAPD3, CAND2, SLC7A11, CENPA, MAD2L1, SREBF2, SDC1, CLCN5, SUZ12, CCNA2, PRKDC, FGF18, PTMA, GYPC, WDFY3, DIAPH3, IRS1,
TSPAN18, HSPA1A, OBSL1, NSG1, SRSF7, NAA10, ITGB3, DNAJC9, WNT16, NCAPG2, ROR2, LDHB, EPB41L4A, NKX6-1, FAM124A, PCLAF, FASN, TMPO, GLIS3, ARLN, PDGFD, H1-10, STMN2, DDX52, SIRPA,
NCAPH2, RASAL2, SIRAL2, ADAMTS4, PATJ, POPDC1, CMKLR1, TSPYL4, DMRTA2, MTHFD1, IGFBP2, NEK2, PLK4, NDC1, PHF14, PTPRE, SLC6A17, CCNB1, FAM171A2, TBC1D9, FOXA1, SOX6, MACROH2A2, ILF3, HCAR1,
CPN1, PTPN13, PITX2, EBF2, FBLN1, KDM1A, FLT1, MCM4, SH2D4A, ACTG2, DTL, KIAA1217, PAX8, DPYSL4, PRRG1, SCUBE3, CDH3, BRIP1, STIL, TMEM44, AFF2, PPARGC1B, SLTM, ABCA9, ARID1A,
PSCA, NREP, LPIN1, MALRD1, U2AF1, GPRC5C, ACACA, SLC22A23, PERP, NUDCD2, UBTF, RIPK4, LGALS9, NOP10, CSTF2, SEMA3E, TACC3, SRSF1, BOLA1, CELSR1, CAMK2A, CDCA4, DKK3, EYA1, POU6F1,
TACSTD2, CCNJL, SLCO4A1, ZNF22, CACNA1C, BCL9, TMEM151B, POLA1, SLC12A7, APOBEC3H, CENPI, SHROOM4, PUS7L, SRSF3, MIS18BP1, CERCAM, GINS1, REEP1, SPC25, AGGF1, BORA, TGIF2, PLK1, TSC22D1, GPM6B,
RFC4, SKA2, NTN3, RNF157, PTBP2, KLF5, BUB3, POC1B, NCAPD2, AGRN, DAPK1, UNK, HUNK, TONSL, ZBTB7C, CELSR2, SHANK3, STOML2, SPATS2, DOCK7, LANCL2, TECR, AIF1L, C6orf132, HMGB2,
SYNE3, LHFPL2, CEP128, TOPBP1, PFKM, COBL, RNF43, SYNE2, CDCA3, NOP56, PRR5, WDR90, PDE10A, RRM2, MPPED2, DOK7, FUS, NUF2, TUBA1A, GRB10, CKAP2, MRPS6, CIT, VANGL2, CASP3,
PRICKLE1, TEAD2, AHCY, ZNF618, MBOAT2, RBP1, KIAA1549, RGS17, PDPN, SQLE, TINAGL1, STARD4, XRN2, LIMCH1, AFF3, ADGRL1, EML4, ATAD2, TIMELESS, H2AC20, FST, SCRIB, PDPR, CACNA1H, MTR,
CTPS1, FDFT1, DYNC1I1, SNRPD1, PTGIS, POLQ, CNTROB, MEX3B, CTNND2, GTF2IRD1, ID1, PIK3R3, KIF23, MEST, PLEKHH2, IKZF2, LSM2, TPM1, HSPB2, CKS1B, CTHRC1, SLC23A2, FARP2, SYT1, SEPTIN6,
SORCS2, DOK5, LPAR2, PTCHD4, GPRASP3, PTPRZ1, UMPS, SRSF4, MFAP2, SLC25A10, TCOF1, TMEM70, RASSF2, ELFN1, H3C13, RFX7, COL4A3, NT5DC2, MTBP, ATAD5, MEOX1, PDLIM4, HMGN2, METTL9, RYR3,
EZH2, TICRR, PRPF31, ARHGAP11A, DHCR7, PCP4L1, FAM3C, RPS6KA1, SUB1, EIF4B, TRA2B, SKA1, COTL1, EZR, TENM3, DCAF13, CKAP2L, PRKCI, CEP72, GPX7, GPC3, PSRC1, MCM3, EIF1AD, CFTR,
ACSL3, MELK, PAK4, ARSI, SLC43A1, TOP2A, CIP2A, DENND5B, ELOVL6, NETO2, HSPA2, NPNT, CDK4, ALMS1, ABCB10, MPP2, CDS1, ERH, COL7A1, UHRF1, SERPINE2, FKBP4, MCM5, SOX11, BUB1B,
CSNK1E, GRHL3, PTTG1, MAP3K20, PRIM1, MPG, ZDHHC15, RICTOR, CASP7, FBN2, COL4A6, HMGB3, GAS2L3, EWSR1, PAXBP1, DNER, USP54, CYLD, SET, PPP1R26, LRRC17, KNSTRN, LIG1, TNFAIP3, PCDHA9,
GJA1, PDE5A, ADAMTS9, ACSF2, CRMP1, PHF5A, ST6GALNAC2, TMEM132E, CMKLR2, PIK3C2B, ADAMTS5, RACGAP1, VRK2, H1-4, FAM107B, RPS7, GSE1, MKI67, CRACD, MAMLD1, BST1, SUCLG2, KLHL23, VIT, KIF20A,
KRT19, DEK, SMARCA5, HIRIP3, CSRNP2, EPB41, SMTN, PLPBP, PAG1, ARAP2, LRCH2, H1-1, RAI14, RANBP1, FOXM1, NRGN, MYO18A, LRP8, PLPP3, TMEM201, ORC6, MEAK7, RTN1, HEG1, MCM6,
SYT11, CDC16, GBX2, ZIC1, RAD51, SUV39H1, ACTL6A, TFRC, WDR6, ACKR3, ZC3H7B, NSMCE2, PLXNB1, PTRH2, TIAM1, RGMA, BZW2, PIMREG, SELENOH, POPDC3, POFUT3, HIVEP3, MEGF6, PRMT1, HNRNPAB,
NOG, CHEK1, IDH2, ADH7, ZNF706, ROBO1, BARD1, BDH1, SLC1A5, HS6ST1, UBALD2, AHR, TUT4, B3GNT5, PAQR9, ARHGAP28, MCM2, PALD1, TMEM132A, DLC1, SOBP, FZD3, RIMS2, DTYMK, CENPU,
NASP, MPHOSPH9, COL19A1, RTEL1, CENPF, LMO1, RBM38, MEX3A, MYCN, ENY2, GOLM2, CPSF1, NAAA, THSD4, DTX4, RFC5, PHYHIP, H2AX, CDON, RAD51AP1, LIMD2, CXADR, FOXJ1, SMC2, OSBPL3,
IMPA2, MAPK4, TAF1D, ORC1, IGFBP4, AURKA, TPX2, CAMK4, OPN4, RIF1, FANCD2, DUSP14, DRAM1, CEMIP, SLC12A2, P2RX7, RAE1, PCYT1B, RETREG1, ZWILCH, CACNA1G, SH3BGRL2, CX3CL1, ZBED3, TANC2,
GINS2, MATCAP1, SH3BGR, FADS1, SSBP3, POC1A, PRKD3, ZIC5, FNDC4, HJURP, DUSP9, SKP2, GMNN, CDC25B, WSCD2, RAD18, SHROOM2, FGFR1, MYBL2, DCLK3, LIPG, DCK, PKDCC, NUSAP1, TMEM267,
HMGN1, JAG1, KIAA1671, TTYH3, ARNT2, AMOT, TMOD2, DLGAP3, TNFRSF10B, FLRT3, DNMT1, SHCBP1, ILF2, HMMR, NLRC3, MYOCD, HAUS1, H3C1, BUB1, MCM10, MARCKSL1, SRSF2, INTS7, CD80, SMIM3,
MYEF2, H2AZ1, DEPDC1, GNG10, KNL1, SNRPA1, PHLDB1, UBE2E3, LSM5, SLC39A8, CHAF1B, KAZN, FOXA2, PDZD4, PTK7, PRC1, RANGAP1, KIF4A, DOCK11, TMEM98, ZNF703, EVC, CCT5, HHIP, CDK5RAP2,
KCNMB1, CDK1, TWSG1, TYMS, RANBP17, ZDHHC18, IGSF9B, PLAT, WSCD1, CCNB2, STMN1, ARID2, BLM, DIP2B, NONO, PCSK9, LMNB1, TTC3, NIPAL4, NDC80, EYA4, SLC38A4, CHST2, KCTD12, PID1,
KIF2C, FZD6, FBL, TRIP13, CKB, BCL3, AK5, OGN, H1-5, RASL12, CENPE, MMS22L, FADS2, SEC16B, RAD54L, H1-2

Decreased expression (831):
IGFBP7, PCDH11X, LOXL3, PIK3R1, AK1, FOXS1, COL4A2, GALNT3, KIAA0319L, TM4SF1, ITM2C, RIPK3, FNDC3B, ZFC3H1, PARP3, STAM, SUSD2, PLD3, SLC41A2, IARS2, LUZP1, TMEM127, ZBTB16, FLOT1, CADM4,
PTGFRN, ZEB2, RGS5, PLEKHG1, FSTL3, MAPKAPK3, PKD1, RARA, ATRN, NFE2L2, PAK1, ADAMTSL4, NKX3-2, NRP1, CHMP3, SERINC2, PLEKHB2, COL1A2, SNX9, SLC30A1, CAMKK1, MLPH, ZBTB7B, ENO3, ADCY4,
RAB22A, CNPPD1, CRY1, CCPG1, SRRM4, CREB3L1, S100A16, KCNJ15, CEMIP2, NNMT, KIF3B, LAYN, DDIT3, TMEM37, PCGF5, PDE2A, GOLIM4, FGF14, PELI2, NDRG4, ROR1, ZBTB47, BTG1, CDK14, SLC45A3,
SYNPO2, PDHB, CAMTA2, STIM1, PLAC9, SHC2, WWP1, PEAR1, DMXL2, GPR176, TMED5, SLC39A14, PAPSS2, PRKACB, HM13, TNS3, MAPK13, PLA2G4A, DEGS1, LAMC1, ADAMTS2, SYNC, PRDX5, LDAF1, PMAIP1,
NID1, CNRIP1, TMEM38B, GAB2, ARPC2, MON2, CACNA2D1, NIBAN1, FBLN5, TMEM263, SERINC1, FAM32A, SEC22B, SERPINF1, RARRES1, IL2RG, EPS8, STEAP2, PITPNM2, ZFHX4, BTBD10, ENPP2, MIA3, LRP10, PTTG1IP,
SCAMP1, LINGO1, SPCS1, RNF150, THRA, HSP90B1, ARHGEF12, THBS1, NEK7, SUSD6, TBC1D23, EMP2, IFNGR2, CYB5D1, HOXC6, GATA2, APBB1IP, ITGA7, SLC6A6, MASP1, ISLR2, CCN5, FADS3, DYNLT3, GPR35,
SLC6A8, SLC26A1, MED13L, MMP14, PAPPA, LMBRD1, VCAM1, NABP1, UTRN, SLC1A4, EFEMP1, KCNF1, FAM117B, PURA, TLN2, PDLIM2, DNAJC10, STING1, RHEB, MYORG, ZBTB7A, P2RX1, SAR1A, ENDOD1, RRAS,
ADAMTS12, MXRA8, HIPK3, SPRING1, PCDH1, PON3, SMPDL3A, NRAS, LRRC58, SLC39A3, ERLN, UBE2W, JAK1, OAF, RAP2A, PACS2, SPRED3, SYTL5, FHIP1A, ERO1A, ZSWIM6, PEA15, P3H3, MPP7, NEDD9,
GIPC2, ARMCX1, FUCA2, HOXC8, AP1S2, VPS26A, CDS2, IMPACT, KIF1A, HECW1, BID, CA11, BICD2, B4GALT1, FOXL1, COPZ2, RELT, TMCC2, TXNDC16, HOXD8, EEF2K, GPNMB, ADAMTS10, SETD3, DNAJC3,
AVPR1A, SPTBN1, FRS2, ST3GAL5, SLC7A3, RSPO3, ACADSB, ESD, MYOM1, RO60, MAP6, TRNP1, SNX18, KIF21B, CSRP2, DCAF6, MICU1, NDFIP1, SELENOF, DCUN1D3, LTBP1, PPM1E, TMEM119, KALRN, ENTPD5,
DACT3, CFAP157, ITGB1BP1, MYO1E, DUSP4, EPHA3, LIMS2, XK, CCDC6, TCEAL9, PTN, ERCC1, CPT1A, CYB5R1, ENG, ICA1L, TMEM151A, CREBL2, GSTO1, YPEL5, RB1CC1, PLOD3, TMEM170B, NUPR1, SLC2A10,
ESRP2, TMED9, WHRN, FABP4, CNN2, RNF41, MGST3, TMEM9B, MAPRE3, SSH3, CPNE2, ITM2B, IRAK2, ASAH1, SLC38A12, QSOX1, P2RY6, HDX, PPME1, DDR2, NBEAL1, ZNF182, ACTA1, SELP, NUDT4,
SEPTIN8, CPEB2, FKBP14, RIC8A, DLG5, UBXN4, DPYSL3, PDGFA, CTSL, LYST, RALB, GHDC, ZBTB38, VEZF1, SVIL, SLC38A10, ECE1, TMIE, EPHB3, GPATCH2, MFAP3L, DOCK9, CRIP1, CLOCK, UHMK1,
ANXA7, SNRPN, PHLDB2, ZWINT, NUCB2, DNAJB9, AXL, NUTF2, KLHL30, BPGM, DIXDC1, CRISPLD1, NR2F2, CLTB, COBLL1, GHITM, SEPTIN9, ALS2CL, HID1, MBNL1, MBNL2, EML2, ARHGEF37, CREB3L2, KIF1C,
TMEM254, SLC16A3, SMARCD3, RNF11, SAMD8, STK40, SAMD4A, GARRE1, SLC35F5, ADCY2, NDFIP2, BECN1, JCAD, ATP10A, ORAI2, RAB5B, TPM2, COL10A1, MARK1, TSC22D3, NHS, SNTA1, RNASE4, FLII, RAB7A,
GATA3, EMP1, RASA4, ATF5, OSTF1, ADIPOR1, LMNA, TIMM17A, PSMB5, HOXC9, LAMP2, CSPG4, BGN, TTC39B, ESYT2, LOXL4, TUBB2A, SLC9A6, ISCU, ALCAM, CARD19, CDC50A, SHC1, NDN, SLC17A9,
POSTN, ITPR3, IZUMO4, COL12A1, LAMP1, NYAP1, MTMR6, LGALSL, ATP6V1G1, ATOSB, IGFBP6, NOTCH3, NRN1, ITPRIP, TSPYL1, NR3C1, TGM2, UCHL1, RGMB, PHLDB3, SNX24, BMP8A, HMBOX1, MAP3K5, F11R,
ITPRID2, JADE1, CGREF1, FBXL3, FBN1, DNAJB2, LOX, FMO3, PTPRB, CPEB1, SNED1, TBCEL, PRUNE2, DNAAF9, RUSC1, UBE2F, RAP1B, PDK2, DST, FKBP9, TMEM252, DPP7, BCORL1, ATG12, LRRC4C,
MAP4K4, HIPK1, CLIC4, ITPRIPL2, MARVELD1, STAT6, ADCY1, CYSTM1, SERPING1, HOXC5, STX2, EPB41L3, EDEM1, NECTIN1, NOTCH4, EBF1, CCDC149, RXFP3, PDGFRA, SASH1, FPGT, PLTP, NECAP2, C1QTNF5, MVP,
ABCA5, LVRN, IRX2, INPP5A, PDK4, ADCY5, ITGA11, IFI27L2, NOX4, AKIRIN1, EXTL3, SHISA5, DMPK, LOXL1, AQP1, WASHC4, BLTP3B, KCNAB1, PIP5K1C, ARL8A, SNAI1, AP3D1, TTLL7, TNFRSF1B, PDE3A,
THY1, ARFGEF1, FGF2, MOGAT2, CALM3, HOXA7, RBPMS2, ITGAV, PLCXD2, HIVEP1, ITGBL1, EED, CFH, KLHL28, VTI1B, LGR4, CAVIN1, MMP23B, ASCC3, MXD4, TMEM88, ATF6, TLR5, PRSS23, COXFA4L2,
FN1, MAP3K6, RFLNB, SLC18A1, PDGFRB, TGFB2, ROCK2, CBLB, IQGAP1, PFKP, GJA3, VLDLR, PEAK1, SGPP1, CDK5R1, DIAPH2, EPB41L2, CLEC14A, HSPB8, NHLRC3, P4HA2, KCNA5, EMC7, PBX1, PTK2B,
FRK, MROH1, DSTYK, CDKN2B, SUOX, SELENOM, ATP6V0B, BCAM, ANXA1, RNF13, EIF3J, CSF1, AGPAT3, NUS1, ISLR, GNG2, RXYLT1, CYB5A, CHPF2, AMOTL1, EID1, AP3S1, BAZ2A, STYX, FTH1,
CRIP2, DCN, GOLGA3, RASGRP1, CEBPD, ATP9B, SLC2A13, FIBIN, TSPAN31, ARHGAP23, PLEKHA1, MTFR1L, SMIM14, TNNI3K, MAP7D2, CORO6, FAM8A1, SOCS5, RASSF8, CALU, TNFRSF11A, BMPER, PEDS1, TMTC1, CD9,
RAB2B, HIP1, FOXF1, SOD3, PRR5L, PRKAR1B, SCRN1, IGIP, DOP1B, TMEM33, RABGAP1L, CCDC88C, BMP8B, SOST, ABHD17A, APBB2, ECM1, LRIG1, SULF1, CACUL1, MYO10, GMFB, RAB21, MOB3A, DESI2,
CLBA1, SLC4A3, CACNG7, PIK3C2A, MCAM, ATP5F1B, RAB3IP, LXN, PLA2G15, TRIM16, COL3A1, PPP3R1, ENTREP3, DCTN2, ADSS1, ARHGAP10, TBC1D20, ESYT1, PI15, OS9, LNPEP, CD53, RAB31, YIPF3, NRIP3,
PDRG1, SNAP23, GGH, LTBP3, C1orf54, ARPC4, EHD3, ZDHHC2, GNS, ZBTB4, BSG, AOC3, PAX1, DOK1, ATG9A, TMEM41B, TMEM181, CRABP1, MYL6, MECOM, RBMS3, CDKL2, COL14A1, TRAK2, HOXC13,
CDC42BPA, NGF, PSAP, HIPK2, PTH1R, ARID3A, MCUB, P2RY2, GULP1, BCL2L2, PTRH1, CD63, COL1A1, STX7, UBE2G2, ERN1, HOXB9, MARCHF8, MCFD2, USP48, TRPV2, B3GALNT1, PCOLCE, RFTN1, PRKAB2,
JAM2, CASQ2, GPX3, HSPA12A, EDEM3, SPARC, NCOA4, MEA1, MYO1D, TJP2, CYTH3, SUSD5, IKBKG, RHBDD1, NRBF2, DPEP1, RET, LPAR1, CPEB4, NKIRAS2, COL5A1, CALCRL, LGALS3, SLITRK5, ALDH6A1,
TXNIP, TMCC3, PITPNA, CFLAR, ZNF521, TOR3A, RAB6A, CRYBG3, HSPB7, EML1, SLC30A7, PLA2R1, CUEDC1, ADM, LRP1, RHOJ, ASPN, EPS8L2, NECTIN3, SH3GLB1, CAB39, TSPAN17, ITGA8, PRELP, MIMS2,
GPR107, STK25, MEGF10, TRPC6, HOXC4, NIBAN2, PRRX1, HERPUD2, RAMP1, RAB43, ALKBH5, MEF2D, CCN4, SUMF1, RPS6KC1, GDPD5, FMOD, RBFOX1, ENPP5, OLFML2B, HHIPL1, GPRIN3, SDHC, TMBIM1, MYLK,
SGCD, IER3IP1, HK1, HES6, GREM2, COL5A2, PPP1R3E, ULBP1, SERINC3, EFNB1, TBX20, TIMP2, EPHX1, CCDC80, CD151, LRRC27, CNIH1, MANF, ITGA9, CD164, MYO1C, EBF4, HSPG2, EIF1AX, CDKN1C,
PREX2, NXPH4, ANG, BLCAP, ANXA5, ARFGEF2, NFE2L1, CALM1, WNK1, FYN, ARL6IP5, SQSTM1, TOR1AIP2, TBX1, RNF128, RHOA, FHL5, PAQR8, TWIST2, TMEM168, IGSF11, TMEM167B, SMOC1, PPP1R14A, GINM1,
MERTK, MFAP5, AKT3, PMP22, COL4A1, KIF5B

Gene set: GSE89018_11_v_2_cry2_mouse
r143 wildtype mouse embryonic fibroblast hours dexamethasone 16 vs r143 cry2 knockout mouse embryonic fibroblast hours dexamethasone (RummaGEO, )
Study: GSE89018
Link: https://rummageo.com/term-search?q=GSE89018
